ramifenazone-2534
Homo sapiens, Harmonizome dataset CMAP Signatures of Differentially Expressed Genes for Small Molecules

Set type: small molecule perturbation
Association: gene-small molecule associations by differential expression of gene following small molecule perturbation
Measurement: gene expression by microarray

Increased expression (100):
- ABHD6 (abhydrolase domain containing 6, acylglycerol lipase)
- APBB2 (amyloid beta precursor protein binding family B member 2)
- ARHGAP44 (Rho GTPase activating protein 44)
- ART1 (ADP-ribosyltransferase 1)
- ATP9B (ATPase phospholipid transporting 9B)
- BMP1 (bone morphogenetic protein 1)
- CASP4 (caspase 4)
- CCDC186 (coiled-coil domain containing 186)
- CD22 (CD22 molecule)
- CD28 (CD28 molecule)
- CDC14A (cell division cycle 14A)
- CHRNA2 (cholinergic receptor nicotinic alpha 2 subunit)
- COL15A1 (collagen type XV alpha 1 chain)
- COQ7 (coenzyme Q7, hydroxylase)
- CRYGD (crystallin gamma D)
- CUL2 (cullin 2)
- CUL7 (cullin 7)
- DMWD (DM1 locus, WD repeat containing)
- DNM3 (dynamin 3)
- DNMBP (dynamin binding protein)
- DTX2 (deltex E3 ubiquitin ligase 2)
- DUSP4 (dual specificity phosphatase 4)
- EPAS1 (endothelial PAS domain protein 1)
- ESR2 (estrogen receptor 2)
- FASTKD4 (FASTK mitochondrial RNA regulator 4)
- FBN1 (fibrillin 1)
- FHL1 (four and a half LIM domains 1)
- GABRA4 (gamma-aminobutyric acid type A receptor subunit alpha4)
- GNG7 (G protein subunit gamma 7)
- GSDME (gasdermin E)
- HERC6 (HECT and RLD domain containing E3 ubiquitin protein ligase family member 6)
- HLA-DMA (major histocompatibility complex, class II, DM alpha)
- HLCS (holocarboxylase synthetase)
- HTR2A (5-hydroxytryptamine receptor 2A)
- IL27RA (interleukin 27 receptor subunit alpha)
- IL2RA (interleukin 2 receptor subunit alpha)
- KIR2DL1 (killer cell immunoglobulin like receptor, two Ig domains and long cytoplasmic tail 1)
- KLF3 (KLF transcription factor 3)
- KRIT1 (KRIT1 ankyrin repeat containing)
- LIMS2 (LIM zinc finger domain containing 2)
- LINC00597 (long independently transcribed non-coding RNA 597)
- MAP3K6 (mitogen-activated protein kinase kinase kinase 6)
- MAP6D1 (MAP6 domain containing 1)
- MEG3 (maternally expressed 3)
- MTSS1 (MTSS I-BAR domain containing 1)
- MXD4 (MAX dimerization protein 4)
- MYBL1 (MYB proto-oncogene like 1)
- N4BP2L2-IT2 (N4BPL2 intronic transcript 2)
- NFKBIL1 (NFKB inhibitor like 1)
- NRP1 (neuropilin 1)
- NUDT18 (nudix hydrolase 18)
- PAFAH2 (platelet activating factor acetylhydrolase 2)
- PARP16 (poly(ADP-ribose) polymerase family member 16)
- PCLO (piccolo presynaptic cytomatrix protein)
- PHACTR1 (phosphatase and actin regulator 1)
- PHF8 (PHD finger protein 8)
- PID1 (phosphotyrosine interaction domain containing 1)
- PLK2 (polo like kinase 2)
- PLK3 (polo like kinase 3)
- PLK4 (polo like kinase 4)
- PLS3 (plastin 3)
- POFUT1 (protein O-fucosyltransferase 1)
- PORCN (porcupine O-acyltransferase)
- PPP1R13L (protein phosphatase 1 regulatory subunit 13 like)
- PPP2R5B (protein phosphatase 2 regulatory subunit B'beta)
- PPP4R4 (protein phosphatase 4 regulatory subunit 4)
- PPP5C (protein phosphatase 5 catalytic subunit)
- PVR (PVR cell adhesion molecule)
- RAB11FIP5 (RAB11 family interacting protein 5)
- RAP2B (RAP2B, member of RAS oncogene family)
- RASAL2 (RAS protein activator like 2)
- RB1 (RB transcriptional corepressor 1)
- RBFOX1 (RNA binding fox-1 homolog 1)
- RERE (arginine-glutamic acid dipeptide repeats)
- RNGTT (RNA guanylyltransferase and 5'-phosphatase)
- SAA4 (serum amyloid A4, constitutive)
- SALL2 (spalt like transcription factor 2)
- SERPINH1 (serpin family H member 1)
- SLC6A6 (solute carrier family 6 member 6)
- SOCS3 (suppressor of cytokine signaling 3)
- SPAG1 (sperm associated antigen 1)
- SPAG8 (sperm associated antigen 8)
- SUMO1 (small ubiquitin like modifier 1)
- TACR1 (tachykinin receptor 1)
- TADA3 (transcriptional adaptor 3)
- TCF7L2 (transcription factor 7 like 2)
- TEAD3 (TEA domain transcription factor 3)
- TGFB1 (transforming growth factor beta 1)
- TM4SF5 (transmembrane 4 L six family member 5)
- TMEM63A (transmembrane protein 63A)
- TMOD1 (tropomodulin 1)
- TNFRSF11B (TNF receptor superfamily member 11b)
- TNFRSF21 (TNF receptor superfamily member 21)
- TRIM36 (tripartite motif containing 36)
- TRPS1 (transcriptional repressor GATA binding 1)
- TYMP (thymidine phosphorylase)
- TYRO3 (TYRO3 protein tyrosine kinase)
- ZFP64 (ZFP64 zinc finger protein)
- ZFTRAF1 (zinc finger TRAF-type and ring finger containing 1)
- ZNF219 (zinc finger protein 219)

Decreased expression (97):
MC1R, RHBDF2, ERMAP, CBX8, DNAJA4, CCDC92, H2BC10, HP, KRT20, STEAP1, CTSO, USB1, HOXD11, KRT81, ZNF41, IGF2BP2, PAFAH1B2, ULBP2, C1orf56, RNF39, OPRPN, TNS2, PLCD1, HCG4, IGFBP4,
ALS2CL, ACADS, KCNAB3, SPRR2B, MGP, AMH, RAPSN, POU5F1B, SULT1B1, CD300C, ZNF132, FRMPD1, VPS33A, PICK1, PPT2, ADORA3, HYAL4, WDR62, HAMP, NINJ2, DSPP, MYO1E, SLC9A2, PKIG, ME3,
SLC16A6, MKRN3, LOC257152, P4HA2, CCDC57, SLC35F6, GPX2, FBXO40, TAF13, ZNF768, GJA1, PIPOX, CRYGC, LGALS4, KHDRBS2, SPTLC3, FAM86C1P, UPB1, NAG18, HPR, TMBIM1, LINC02249, RIN2, PBOV1, INO80D,
SMR3A, CPTP, CDH10, TAS2R10, AXIN1, SPEF1, STEAP3, ZNF574, NACA2, TMEM209, H3C2, CST1, GIPR, MUC3A, CRABP2, CDHR2, CYP17A1, ARHGEF10L, IFIT1, DDN, PRO2964, CCT6B
